# CPC018 HT29 6H-strophanthidin-10.0

Organism: Homo sapiens
Source: Enrichr library LINCS L1000 Chem Pert
Set type: genes differentially expressed after treatment with a drug or compound
Resource: https://clue.io/

Up-regulated or higher (169):
ABCA5, ACAN, ACAP1, ADAMTS7, ADAP2, AIMP2, AK2, AKIRIN2-AS1, AKR1A1, ALG12, AMDHD2, ANGPTL2, ANKRD10, AP2S1, APEH, APOE, APOO, ARHGAP28, ARHGAP33, ARHGAP35, ARHGEF3, ASIC2, ATP11A, ATP1B2, ATP2B1,
ATP2C1, ATP6V1C1, ATP6V1E1, B2M, BAHCC1, BAP1, BATF, BAZ2A, BCL7A, BCLAF1, C1QA, C1QB, C5, CA12, CA14, CA4, CACNA1D, CACNB1, CACNG4, CACNG5, CACYBP, CALY, CAPG, CAPN10, CARMIL1,
CBFA2T2, CCL19, CCR9, CD44, CD6, CD93, CDC40, CDK12, CEACAM1, CEP72, CEP83, CETN2, CFLAR, CHD8, CHEK1, CHI3L1, CLCN7, CLDN7, COL10A1, COL1A1, CORO1B, CPS1, CPS1-IT1, CRISP1, CTRL,
CYP3A7, CYTH1, DAP, DDIT4, DDX19A, DGCR11, DNAH6, DPM2, DPYSL3, DSG2, DUSP5, EBF2, EDEM3, EED, ELAVL1, EN1, ENDOU, EP400, EPS8L1, FAM149B1, FAM153A, FBXW10B, FDFT1, FGF20, FGF5,
GABRA3, GGA2, GJB1, GMCL1, GPR107, GRM2, GTSE1, GULP1, GYS1, HAGH, HCFC2, HCG4, HDAC6, HEBP1, HEMK1, HLF, HNF4G, HNRNPAB, HOMER2, HOXA1, HSPB1, HTR5A, IL13RA1, IL4R, IVNS1ABP,
JPT2, KCNS3, KCTD5, KIF2C, KIF5C, LAP3, MPIG6B, NABP1, NALF1, NAXD, NOS3, NOTCH1, NPR2, NUDT21, NUP62, NUSAP1, PAIP1, PGRMC1, PHKG2, PKP3, POLE2, PPIL2, PRKAG2, PTPRF, RAC2,
RBM6, REEP5, REG1CP, SERPINA6, SH3BP5, SLC37A4, SMARCA4, SPAG7, SPEN, ST6GAL1, SUB1, TNIP1, UBQLN2, UTP14A, VAV3, VWA7, XK, XPO7, ZNF91

Down-regulated or lower (86):
DSP, HS3ST3A1, SEC61A2, FAP, SHB, SLC19A4P, PKLR, GDPD5, LHCGR, RERGL, TRPM3, IL17RC, TANK, TJAP1, ETF1, OXCT1, NUP133, EML3, CTTN, FHL1, CENPC, NR4A3, PIP4K2A, ID4, ITGB4,
CAB39, JMJD7, CCL22, BIRC3, CD3E, KAZN, ELK4, NHLRC2, CTSE, JHY, FGF14, SNTB2, BLMH, IFIT5, HAB1, HFE, C3, ILF2, COPB2, ELAVL1, SYNRG, CXCR4, LDLRAP1, BTN3A1, CLOCK,
CLEC16A, CCNB2, RFC2, TADA3, KXD1, ABCB4, DNAJC4, NT5DC2, EPHX2, CSNK1A1, ANKRD27, PRUNE1, IGHM, ANKRD2, NPAS2, NTRK3, CDC42, ICAM3, IL6ST, GFPT1, PGRMC1, HSPH1, IFT122, PPIA, CYP2E1,
BTF3P11, ADRB3, CD47, LHX1, GART, WASHC4, CBLL1, TRIB3, MELK, GJB3, APC2
